# TAK-901_NCI-H661

Organism: Homo sapiens
Source: Harmonizome dataset Tahoe Therapeutics Tahoe 100M Perturbation Atlas
Set type: drug perturbation
Association: gene-drug perturbation associations by differential expression of gene following drug perturbation
Measurement: gene expression by RNA-seq

TAK-901 perturbation in NCI-H661 cell line (Tahoe Therapeutics)

Increased expression (100):
HSP90AA1 CDH6 HDAC9 COL11A1 HSP90AB1 HSPD1 PCLO ADGRV1 HNRNPA2B1 TENM3 PABPC1 DST HSPA1A LAMC1 ROBO1 TRPS1 UACA ADGRL2 PEG10 ZEB2 HMCN1 DDAH1 RPS3 RPL18 SRRM2
HNRNPC SEMA3C HS3ST5 TMSB4X MACF1 ARID1B MATR3 RSRC2 RPS6 RICTOR HNRNPU HNRNPA1 NIPBL YBX1 PPP1R12A EVI5 SEMA3A EPB41L2 FTH1 CDH19 EIF3E RPL12 NCKAP1 SLC38A2 HSPH1
RASAL2 UTRN SPTBN1 EIF4G2 DOCK5 CORO1C VPS13B ARB2A ANK2 NPM1 ITGAV EIF4G1 PSME4 LIN28B QKI HSPE1 RABGAP1L POTEF XRCC5 PDIA6 LOC112694756 ENO1 ZNF608 NAP1L1 DNAJC5
BAZ1B TSC22D2 IFRD1 RPS2 SFPQ SIPA1L1 TSPAN12 SHROOM3 PRRC2C NEMF MRPS30 VDAC1 EEF2 RERE RDX YWHAE PRKDC EIF4G3 PRP4K MYO10 RBM26 RBM20 MARCHF6 ANKRD11 APP

Decreased expression (100):
PTMA RPS16 WSB1 CTNNA2 HSPA5 IMMP2L ISG15 COL3A1 RIGI RPS8 IRF2BP2 SIPA1L3 GALNTL6 RPL35A FNDC3A CAVIN1 ZC3HAV1 SPAG9 KLF7 SLC2A3 ZNF217 XIAP GNAS RPS24 IFIT2
CENPF S100A10 GSE1 ANKRD12 IFIH1 TNFAIP3 BACH2 ZCCHC7 TOP2A PCDH7 MPG NSD3 CDH4 FGF13 HNRNPK HERC5 BMPR2 TPST1 RPLP1 NXN PDS5A FOXN3 MBD5 P4HA1 ARL6IP1
IGF2BP3 IGF2 RHOH B4GALT5 MORF4L2 CCNI ZFP36L1 HSP90B1 MT2A ATP5F1B URI1 PPP4R2 MAP1LC3B LATS2 CCNY EIF1 KHDRBS1 HMGB1 CENPE FBXO17 ASPM HCN1 ITCH DSCAM SMIM44
KDM4B TTC28 H1-0 ADGRG6 TMTC2 ARIH1 HES4 TPM1 GAB2 S100A6 OASL CADM2 COL1A2 ZC3H12B ERO1A RAD51B APOE RPL23 STAT1 RPL4 RPL36A TUT4 RCOR1 HLA-B SEPTIN2
